Gene list: LJP006 HEPG2 24H-selumetinib-0.37
Species: Homo sapiens
Database: Enrichr library LINCS L1000 Chem Pert
Set type: genes differentially expressed after treatment with a drug or compound
Resource: https://clue.io/

Up-regulated or higher (52):
ADRB2, MTSS1, KRT17, KRT6A, RETREG1, LY6D, GSTA4, GPATCH8, CCL5, PKP1, CES1, KRT16, SERPINB3, GZMK, NDRG1, PYCARD, SPRR1B, ASCL1, WWOX, RABGAP1L, KRT6B, CASP1, IMPA2, ACSL1, MINDY1,
NOTCH2NLA, CAB39, SPRR1A, IRF6, GSTA1, AKR1C3, ALDH3A1, FBLN1, CPS1, ABCC5, HMOX1, TP63, CYTH1, TPD52L1, EPHX1, DDX3Y, HMGCS2, FXYD3, CPA3, AKR1C2, SULT1C2, C5, SLC27A2, GOLPH3L, AKR1C1,
CSTA, S100A8

Down-regulated or lower (95):
ACTN1, AKAP12, ALOX5, AREG, ASPN, ATP5F1E, BAZ1A, BCHE, BMP4, CALD1, CCL20, CD200, CEACAM1, CEMIP, CFI, CHI3L1, CKLF, COL1A2, COL3A1, COL6A3, CP, DCN, DKK1, DUSP6, EIF5A,
ENC1, EPHA2, FAT1, FCER1A, FOSL1, GEM, GLRX, GNAS, GPRC5A, HES1, HSD17B11, ICAM1, IER3, IFI44L, IGFBP5, IL13RA2, INPP1, JMJD6, KRT18, KRT19, KRT23, KRT8, LAMB1, LEF1, LUM,
MAFF, MRPS16, MSLN, NME1, NNMT, NOP16, NOP56, NT5E, PDLIM3, PEG3, PHLDA1, PHLDA2, PLAC8, PLAT, PLK2, PLOD2, POLR2L, POSTN, PSMA7, PTX3, RGCC, RGS4, RPIA, RRM2, SERPINB1,
SERPINE1, SLC16A3, SLC2A3, SLCO4A1, SOX9, SPRY1, SULF1, TFPI2, TFRC, TGM2, THBS2, THY1, TIMM8B, TM4SF1, TNFRSF21, TUBB6, TYMS, VCAN, WT1, XIST
